Gene set: CRCGN010_HEPG2_24H:G21
Species: Homo sapiens
Database: Harmonizome dataset Carcinogenome Chemical Perturbation Carcinogenicity Signatures
Description: pirinixic-acid 10.0 um perturbation at 24 h in HEPG2 (Carcinogenome)
Set type: small molecule perturbation
Association: gene-small molecule perturbation associations by differential expression of gene following small molecule perturbation
Measurement: gene expression by L1000 assay

Increased expression (20):
CDPF1 CHN1 DYNLT3 CSK C2CD2 CXCL2 LYN MAP7 SATB1 MLLT11 VGLL4 TNIP1 TREM1 CCNF SQOR SLC27A3 SNAP25 INPP4B SNX7 PIH1D1

Decreased expression (29):
- PCNA (proliferating cell nuclear antigen)
- CASP7 (caspase 7)
- CCNB2 (cyclin B2)
- DUSP11 (dual specificity phosphatase 11)
- ZMIZ1 (zinc finger MIZ-type containing 1)
- WASHC4 (WASH complex subunit 4)
- ZW10 (zw10 kinetochore protein)
- TLCD3A (TLC domain containing 3A)
- PPP2R5E (protein phosphatase 2 regulatory subunit B'epsilon)
- NUP85 (nucleoporin 85)
- FBXL12 (F-box and leucine rich repeat protein 12)
- VDAC1 (voltage dependent anion channel 1)
- MAP4K4 (mitogen-activated protein kinase kinase kinase kinase 4)
- ITFG1 (integrin alpha FG-GAP repeat containing 1)
- LDHD (lactate dehydrogenase D)
- SNX11 (sorting nexin 11)
- KDM3A (lysine demethylase 3A)
- LLGL2 (LLGL scribble cell polarity complex component 2)
- ZNF586 (zinc finger protein 586)
- RNF167 (ring finger protein 167)
- CHMP4B (charged multivesicular body protein 4B)
- PALM (paralemmin)
- PROS1 (protein S)
- NRIP1 (nuclear receptor interacting protein 1)
- BDKRB2 (bradykinin receptor B2)
- ARID5B (AT-rich interaction domain 5B)
- GLOD4 (glyoxalase domain containing 4)
- TRAPPC6A (trafficking protein particle complex subunit 6A)
- TMEM131 (transmembrane protein 131)
